Cell-essential genes from a targeted transcription factor screen in HEL
Homo sapiens, BioGRID ORCS

this is not a genome-wide screen; the authors screened a targeted kinase domain library in AML versus non-AML cells

Cells: HEL (Erythroleukemia Cell Line)
Setup: Timecourse, 12 Doublings
Phenotype: cell proliferation
Library: Human Kinase Domain-Focused CRISPR Knockout Library (CRISPRn, knockout, Cas9)
Format: Pool, negative selection
Genes scored: 479
Analysis: Log2 Fold Change (L2FC)
Hit criterion: Score.1 (CRISPR Score (CS)) < -1.5
Study: Tarumoto Y (2018), PMID 29526696

Hits (35):
- DYRK1A (dual specificity tyrosine phosphorylation regulated kinase 1A): CRISPR Score (CS) -7.16
- CHEK1 (checkpoint kinase 1): CRISPR Score (CS) -7.12
- ATR (ATR checkpoint kinase): CRISPR Score (CS) -6.18
- PLK1 (polo like kinase 1): CRISPR Score (CS) -6.15
- AURKB (aurora kinase B): CRISPR Score (CS) -6.12
- PRP4K (pre-mRNA processing factor kinase PRP4K): CRISPR Score (CS) -5.92
- STK11 (serine/threonine kinase 11): CRISPR Score (CS) -5.52
- WNK1 (WNK lysine deficient protein kinase 1): CRISPR Score (CS) -5.41
- BUB1B (BUB1 mitotic checkpoint serine/threonine kinase B): CRISPR Score (CS) -5.22
- TRRAP (transformation/transcription domain associated protein): CRISPR Score (CS) -4.81
- RIOK1 (RIO kinase 1): CRISPR Score (CS) -4.51
- JAK2 (Janus kinase 2): CRISPR Score (CS) -3.92
- AURKA (aurora kinase A): CRISPR Score (CS) -3.91
- CDK1 (cyclin dependent kinase 1): CRISPR Score (CS) -3.83
- CDK7 (cyclin dependent kinase 7): CRISPR Score (CS) -3.63
- RIOK2 (RIO kinase 2): CRISPR Score (CS) -3.59
- CDK9 (cyclin dependent kinase 9): CRISPR Score (CS) -3.48
- WEE1 (WEE1 G2 checkpoint kinase): CRISPR Score (CS) -3.17
- SMG1 (SMG1 nonsense mediated mRNA decay associated PI3K related kinase): CRISPR Score (CS) -3.11
- CDC7 (cell division cycle 7): CRISPR Score (CS) -3
- CDK12 (cyclin dependent kinase 12): CRISPR Score (CS) -2.78
- PLK4 (polo like kinase 4): CRISPR Score (CS) -2.71
- CIT (citron rho-interacting serine/threonine kinase): CRISPR Score (CS) -2.64
- SIK3 (SIK family kinase 3): CRISPR Score (CS) -2.46
- TTK (TTK protein kinase): CRISPR Score (CS) -2.44
- AK3 (adenylate kinase 3): CRISPR Score (CS) -2.32
- CDK11B (cyclin dependent kinase 11B): CRISPR Score (CS) -2.21
- CDK11A (cyclin dependent kinase 11A): CRISPR Score (CS) -2.09
- PRKDC (protein kinase, DNA-activated, catalytic subunit): CRISPR Score (CS) -2.03
- VRK1 (VRK serine/threonine kinase 1): CRISPR Score (CS) -2.02
- MAP2K2 (mitogen-activated protein kinase kinase 2): CRISPR Score (CS) -1.96
- TTBK1 (tau tubulin kinase 1): CRISPR Score (CS) -1.68
- PDPK1 (3-phosphoinositide dependent protein kinase 1): CRISPR Score (CS) -1.67
- PIM1 (Pim-1 proto-oncogene, serine/threonine kinase): CRISPR Score (CS) -1.59
- MKNK1 (MAPK interacting serine/threonine kinase 1): CRISPR Score (CS) -1.55
